DEF6
Homo sapiens, Harmonizome dataset CM4AI KOLF21J CRISPRi Gene Perturbation Atlas

differentially expressed in FDCP 6 homolog (mouse). DEF6, or IBP, is a guanine nucleotide exchange factor (GEF) for RAC (MIM 602048) and CDC42 (MIM 116952) that is highly expressed in B and T cells (Gupta et al., 2003 [PubMed 12923183]).[supplied by OMIM, Mar 2008] (NCBI Entrez Gene Database, 50619)

Set type: gene perturbation
Association: gene-gene perturbation associations by differential expression of gene A following perturbation of gene B
Measurement: gene expression by RNA-seq

Increased expression (222):
CCR6 SPAM1 PDF LRRIQ4 C20orf144 GPR162 BDKRB2 FGF16 TAS2R31 MIP ADGRG1 KLF1 SPEGNB SCGN SCN10A IQCN C19orf67 PNMA8C AGA-DT LRRC24 NCCRP1 LIPH WDR87 SLC6A1 NOTUM
NYAP2 TDRD9 P2RY6 FABP9 HEPACAM2 NTRK1 TMPRSS11D SOX1 SLC6A18 HRH1 CD96 CELA3B AKR1C2 TNFSF13 HGD SH2D6 MTTP PAX6 PAX7 OLFM4 MFAP5 IGFL3 SLC39A5 SLC26A4 RXFP1
SLC23A3 CTRC DUXB KNG1 SDR9C7 GRIA2 ERAS FCGR2B CCN5 VEGFD DEPP1 H1-6 IRAG2 ERVW-1 TMOD4 MAP3K14 CALHM5 RTL5 WDR97 LOC122526780 LOC124902436 H3C14 MYMK TMEM272 CIBAR2
TMEM225B DUSP29 DDC SPI1 HTRA4 SLC9A3 NPIPB9 NR1I3 PTGDR2 LTBP2 ZFP28 MTNR1B OR2A7 BARHL1 STARD6 FRK PLN SLC2A7 RSPH4A TFF2 TRIM31 ACSL5 ASB4 DOK7 PVRIG
CHRM1 OR56A3 S100A14 CYP2A6 ENTPD8 C2CD4B APBB1IP KCNN4 ISL2 ART4 ACOX2 APOB GH1 VWA3B AMER3 EPX CSF3R TMIGD3 ACSM4 KPNA7 ISL1 SLC22A24 P2RX3 LY6G6D INSL3
GPR150 POU4F3 SERPINB2 LAMB3 GBX2 TEX26 EFCC1 CTSF GPR62 GTF2A1L ITGA10 KCNV1 ARL13A AGAP2 DMRT2 SIGLEC14 NR5A1 GOLGA8M DEFB134 FAM9B ICAM2 MMP12 OXER1 SPAG8 ASGR2
ISLR2 RHOJ XTBD1 NPR3 OR5A1 IL23R ANXA8 C1GALT1C1L OR56B1 TMEM121 MSLN LRRC38 CRYGB GNRH2 PATE1 LAMP5 C1R MISP3 C11orf42 C17orf114 COL8A1 LIG4 VPS37B RETREG1 FANCL
RANBP9 EPHA4 TRAK2 AIMP2 INPP5E DMRT1 KLHL35 COPS7B PHB2 LURAP1 NUP54 ATG4A GJB3 XPO6 SNX22 TTC38 MED25 DNAL1 RELCH FOXRED1 CDPF1 PDE6C IPO7 NAB1 P3H2
MCM3AP NOC4L SPSB1 PRMT3 ZFYVE28 RAB11FIP2 ERI1 ERF WDR12 SIRT5 GNA13 GMPPB B4GALT1 AGER PHLDA2 CCDC77 GRIN2B TMEM179 SLC23A1 PCP4L1 C3orf49 MRGPRF

Decreased expression (116):
- CFAP58 (cilia and flagella associated protein 58)
- CCL25 (C-C motif chemokine ligand 25)
- TNNI3K (TNNI3 interacting kinase)
- MYL7 (myosin light chain 7)
- MYH2 (myosin heavy chain 2)
- RAB37 (RAB37, member RAS oncogene family)
- CELF6 (CUGBP Elav-like family member 6)
- ZNF853 (zinc finger protein 853)
- SMIM22 (small integral membrane protein 22)
- LRRC32 (leucine rich repeat containing 32)
- PIGZ (phosphatidylinositol glycan anchor biosynthesis class Z (Gwada blood group))
- KIF1C-AS1 (KIF1C antisense RNA 1)
- KCNJ2 (potassium inwardly rectifying channel subfamily J member 2)
- MSC (musculin)
- ACTR8 (actin related protein 8)
- DCST1 (DC-STAMP domain containing 1)
- CORIN (corin, serine peptidase)
- ZNF396 (zinc finger protein 396)
- TRAF3IP3 (TRAF3 interacting protein 3)
- GNAT2 (G protein subunit alpha transducin 2)
- NELL1 (neural EGFL like 1)
- C19orf38 (chromosome 19 open reading frame 38)
- SYPL2 (synaptophysin like 2)
- VN1R1 (vomeronasal 1 receptor 1)
- KLHDC1 (kelch domain containing 1)
- CD63 (CD63 molecule)
- TMPPE (transmembrane protein with metallophosphoesterase domain)
- INSM1 (INSM transcriptional repressor 1)
- TAF9B (TATA-box binding protein associated factor 9b)
- SHISAL1 (shisa like 1)
- XKRX (XK related X-linked)
- DUSP10 (dual specificity phosphatase 10)
- HTD2 (hydroxyacyl-thioester dehydratase type 2)
- EDN1 (endothelin 1)
- MUC16 (mucin 16, cell surface associated)
- FCGR2A (Fc gamma receptor IIa)
- NOTO (notochord homeobox)
- PTPRT (protein tyrosine phosphatase receptor type T)
- POMC (proopiomelanocortin)
- TMC1 (transmembrane channel like 1)
- SFRP4 (secreted frizzled related protein 4)
- HBQ1 (hemoglobin subunit theta 1)
- GBE1 (1,4-alpha-glucan branching enzyme 1)
- SIRT3 (sirtuin 3)
- DEK (DEK proto-oncogene)
- PAK5 (p21 (RAC1) activated kinase 5)
- RBP2 (retinol binding protein 2)
- USP54 (ubiquitin specific peptidase 54)
- INPP5J (inositol polyphosphate-5-phosphatase J)
- NKX3-1 (NK3 homeobox 1)
- NFIC (nuclear factor I C)
- PDZK1 (PDZ domain containing 1)
- ALG5 (ALG5 dolichyl-phosphate beta-glucosyltransferase)
- PLBD1 (phospholipase B domain containing 1)
- KLHL27 (kelch like family member 27)
- CNDP2 (carnosine dipeptidase 2)
- LRPAP1 (LDL receptor related protein associated protein 1)
- SHLD2 (shieldin complex subunit 2)
- DGKG (diacylglycerol kinase gamma)
- NOXA1 (NADPH oxidase activator 1)
- ADAMTSL4 (ADAMTS like 4)
- ADCY8 (adenylate cyclase 8)
- ATP6V1G1 (ATPase H+ transporting V1 subunit G1)
- USF2 (upstream transcription factor 2, c-fos interacting)
- PDLIM7 (PDZ and LIM domain 7)
- SDC1 (syndecan 1)
- PSMG3 (proteasome assembly chaperone 3)
- HSF1 (heat shock transcription factor 1)
- IGFBP5 (insulin like growth factor binding protein 5)
- PPM1M (protein phosphatase, Mg2+/Mn2+ dependent 1M)
- CLDN1 (claudin 1)
- C12orf42 (chromosome 12 open reading frame 42)
- VIPAS39 (VPS33B interacting protein, apical-basolateral polarity regulator, spe-39 homolog)
- UBXN2B (UBX domain protein 2B)
- CETN2 (centrin 2)
- TMCC3 (transmembrane and coiled-coil domain family 3)
- MSANTD4 (Myb/SANT DNA binding domain containing 4 with coiled-coils)
- EIF2B5 (eukaryotic translation initiation factor 2B subunit epsilon)
- BIRC2 (baculoviral IAP repeat containing 2)
- TMSB15B (thymosin beta 15B)
- GLT8D1 (glycosyltransferase 8 domain containing 1)
- TMEM39B (transmembrane protein 39B)
- NCF2 (neutrophil cytosolic factor 2)
- ERGIC1 (endoplasmic reticulum-golgi intermediate compartment 1)
- DAPK1 (death associated protein kinase 1)
- TSR3 (TSR3 ribosome maturation factor)
- CDNF (cerebral dopamine neurotrophic factor)
- DISP2 (dispatched RND transporter family member 2)
- TSEN15 (tRNA splicing endonuclease subunit 15)
- QPRT (quinolinate phosphoribosyltransferase)
- ASPM (assembly factor for spindle microtubules)
- NUSAP1 (nucleolar and spindle associated protein 1)
- SCML2 (Scm polycomb group protein like 2)
- TRIM39 (tripartite motif containing 39)
- E2F1 (E2F transcription factor 1)
- LGALSL (galectin like)
- BOLL (boule RNA binding protein)
- NICN1 (nicolin 1, tubulin polyglutamylase complex subunit)
- HADHB (hydroxyacyl-CoA dehydrogenase trifunctional multienzyme complex subunit beta)
- CPEB4 (cytoplasmic polyadenylation element binding protein 4)
- MRPL14 (mitochondrial ribosomal protein L14)
- RAB26 (RAB26, member RAS oncogene family)
- SPDYE1 (speedy/RINGO cell cycle regulator family member E1)
- GNE (glucosamine (UDP-N-acetyl)-2-epimerase/N-acetylmannosamine kinase)
- LRBA (LPS responsive beige-like anchor protein)
- EPHA7 (EPH receptor A7)
- PLEKHH1 (pleckstrin homology, MyTH4 and FERM domain containing H1)
- FAM227A (family with sequence similarity 227 member A)
- C2orf42 (chromosome 2 open reading frame 42)
- MRPS14 (mitochondrial ribosomal protein S14)
- ZNF280D (zinc finger protein 280D)
- UFC1 (ubiquitin-fold modifier conjugating enzyme 1)
- CDKL2 (cyclin dependent kinase like 2)
- AIDA (axin interactor, dorsalization associated)
- NDUFS6 (NADH:ubiquinone oxidoreductase subunit S6)
- TM9SF4 (transmembrane 9 superfamily member 4)
